# anaplastic thyroid carcinoma UMLS CUI-C0238461 human GSE65144 sample 654

Organism: Homo sapiens
Source: Enrichr library Disease Perturbations from GEO
Set type: genes differentially expressed in disease samples or models against controls
Resource: http://www.ncbi.nlm.nih.gov/geo/

Up-regulated or higher (324):
RPS26, PGAM1, TAX1BP3, CHSY1, RPL39, TUBB6, RPS13, RAB13, PGK1, TGFBI, ARPC2, CD93, HLA-A, ADM, SNX6, YAP1, COL4A1, PCLAF, ARL6IP5, SRGN, ACTB, TNFAIP6, CTHRC1, MMP3, PTX3,
IGFBP3, ADIPOQ, BASP1, RBMS1, CTSL, RNF149, HSPA1A, DCN, LOX, ATP5MK, TMSB10, MT2A, RCN1, HLA-B, MS4A7, CFL1, RGS4, RTRAF, ANXA2P2, CXCL8, MAP1B, ARPC3, IFITM3, CXCL10, TPI1,
SFRP2, LDHA, MMP9, PCNA, FHL2, TUBB3, SLPI, POSTN, PLOD2, IFI6, FRMD6, EIF4A1, GNG11, TMEM158, UBA52, AMIGO2, CCL8, MLLT11, COL5A1, COL5A2, LASP1, PSMA4, TIMP2, RPS2, FABP5,
GNG10, KRT6A, FBN1, KPNA2, PSME2, BCAT1, RBPJ, NDRG1, OAZ1, ACTG1, RPL36, TAGLN2, GREM1, SERPINH1, IFI27, GLRX, OPHN1, MXRA5, YBX1, NAMPT, SERPINF1, ENO1, CD59, DKK1, TMEM200A,
CKAP4, HBA1, TSPO, FCER1G, EDIL3, SLC20A1, DDX21, RTN4, F13A1, MT-CO1, TM4SF1, COL6A3, S100A16, CYP1B1, LAMC1, FABP4, DYNLL1, PTTG1IP, C1QB, LAP3, SLIRP, IFI30, YWHAG, S100A2, TMSB4X,
CSTA, SHC1, TMA7, PSMD2, H2AZ1, RPLP0P6, ACTN1, HSPA8, CAPN2, CD63, MNDA, RPL28, S100A6, PSMA6, MRC1, RPS4Y1, SNAI2, RAB31, TFPI2, YWHAQ, RPLP0, VCAN, LUM, FTL, TPM1,
SRPX, SLC38A2, TNFSF10, CTSC, CEBPB, COL1A1, TYROBP, GAPDH, S100A8, DPYSL2, SERPINE1, PLAT, UQCRH, FSTL1, RPL22L1, GSTO1, COL1A2, HLA-C, ARPC1B, C12orf75, LY96, RNASE1, CALM1, SLC25A5, MIR4435-2HG,
IFITM2, TUBA1A, PLAUR, BIRC2, KIF5B, SGK1, IFITM1, FTH1P5, RND3, PPIA, COL10A1, MEPE, NME1, LXN, PLAU, CORO1C, SPARC, MEST, NFKBIA, NIBAN1, PSAP, TUBA1B, CDK2AP1, SFN, LGALS1,
GJB2, RAB5IF, FCGR3B, TIMP1, S100A9, PABPC3, IL6, TXN, GBE1, CAP1, SNRPD2, HLA-DRA, GDI2, IER3, LAMP2, IFI16, CCL18, EFEMP1, RPL36A, ITGA2, CFD, RAC1, CD163, RAI14, NME1-NME2,
ITGB1, THBS2, C11orf96, LAMB1, MMP12, RPL29, MIF, NDUFS5, MRPL36, COLEC12, LPL, UAP1, NOP10, DCUN1D5, GPX1, CHRDL1, B2M, YBX3, PCOLCE, LGALS3, AIF1, ATP1B3, MSN, LTBP1, CXCL14,
GPNMB, COL3A1, PTENP1, MICAL2, CD14, CCL2, ACTA2, CLIC1, VIM, BZW1, VSIG4, MT-CO2, TGFB1I1, RALA, BGN, MARCKS, AEBP1, PLIN1, HLA-DRB1, ANXA5, SDCBP, BCL2A1, COL15A1, TMEM45A, C1QA,
PABPC1, KARS1, COL4A2, MT-ND2, RPS17, PXDN, IL13RA2, PMAIP1, PRNP, SPOCK1, CLIC4, TUBB4B, RPSA, CKS2, HSP90AA1, C3, HIF1A, ANXA2, THBS1, HLA-DRB5, S100A4, PSMA7, FN1, LAMB3, MMP1,
G0S2, ALOX5AP, MS4A4A, CNN3, ISG15, NNMT, CTSK, S100A10, TUBA1C, C1QC, ARF4, GARS1, LYZ, RAN, RGS2, GNG5, S100A11, SPP1, RRM2, KCTD12, LOXL1, LIMA1, TUBB, PSMC1

Down-regulated or lower (276):
LY75 MT1H EEF1A1 NORAD TPO RPL5 C7 ECRG4 RPL9 IGKV4-1 CRYAB CCN1 ATP6AP2 RPL7A SSR4 CRYBG3 KLF6 EGR2 ARRDC3 MATN2 SPINT2 CPVL PARM1 RPL30 TXNIP
CLN5 EIF3L C4A SNHG8 IGLC7 ALDH1A1 ID2 RPL3 SAT1 TMEM14B TMT1A CRELD2 SKP1 PPP1R14C CDH1 HERPUD1 BMP2 SNURF ASAH1 BEX5 ADD3 CYBRD1 SNHG19 ATRAID C16orf89
TFF3 TG IGLV1-36 IGKV3D-15 SEC62 GNAS MIR1244-3 PCP4 PNRC2 HLA-DQA1 PARK7 LTF UBB EGR1 SLC26A4-AS1 EMB ITM2B IGL JTB SMIM19 GPX3 NACA ATP1B1 SORD SACM1L
RPS6 SHISA2 PLPP3 ATF3 DDX5 CCN2 RPS18 IGHG2 CSGALNACT1 YPEL5 DEPTOR TSPAN1 MT1E ITM2A LOC652493 PRDX1 COXFA4 DSTN CYSTM1 FOSB TSTD1 REEP5 EEF1A1P9 TRIB1 ANXA3
FKBP2 KLHDC2 RPL21 NPNT GJA1 ZFP36L2 PNRC1 RPL36AL MGST1 TSC22D3 SELENOF CTNNAL1 MGP RPL7 HNRNPA1P10 CD9 HSPA5 CPQ SPCS2P4 PRDX5 TENT5C CYTIP LOC100133583 TMBIM4 PTGDS
PFDN5 HLA-DMB ATP1A1 FOS EEF1G HOPX NPC2 CCNI NDUFB9 MRPS6 SELENOK ALDH9A1 NDUFC1 CCL19 GOLGA8H CIRBP RPL6 NDUFA13 ZNF680 IGLV2-11 TMEM59 SPCS1 HHEX PPP2CB RGS1
FAU RPL10A CAV2 NDUFC2 SRP9 GCSHP5 ANAPC16 CLU DIO1 GTF2IP1 SLC26A7 MLIP FNDC1 TOMM20 NDUFB2 EBAG9 MXRA7 BEX4 EDF1 NDUFA5 DSP SARAF SLC26A4 LBH PTCSC1
MAL2 CXCR4 HMGN3 FCGBP HINT1 COX7C LOC100506948 HMGN2 SERINC1 PDCD4 KCNJ16 FOLR1 TMEM123 POU2AF1 IGLL3P ENTREP1 SDC2 MT1G TOMM7 CD164 RPS11 TPT1 LIPG BTG1 SMAD9
IGLV1-40 RPS4X FHL1 RPS27A ID1 HSP90B1 MTCH1 CALCA MT-ND3 RPS3A ISCU BEX1 NUPR1 IER2 IGKV1OR2-108 JCHAIN STX12 BORCS7 LAMTOR1 IGLV2-23 GADD45A NIPSNAP2 SOD1 BEX3 PEBP1
EIF4A2 COMMD6 IGKC XIST TSHR NDFIP1 TMEM243 CLIC3 IYD JUN TCEAL2 LRP2 ID4 ASS1 MT-CO3 COX6C ID3 DUSP1 MUC15 ACADM TRBC1 GSTP1 RPL34 TXNDC5 FKBP5
IGHG4 LDHB TXNL1 SRP14 HEBP1 TM9SF2 ZBED2 PDIA3 CD24 KIT SFTA3 HMGN1 IGK EPCAM H3P6 CPE UBD SEC11C RPL41 CDKN1B TOB1 MT1F IPCEF1 RPL24 GABARAPL2
BEX2

Study: GSE65144
